Organism: Rattus norvegicus
Source: Enrichr library DrugMatrix
Set type: genes differentially expressed in rat or human cells and tissues after a compound
Resource: https://ntp.niehs.nih.gov/drugmatrix/

Up-regulated or higher (294):
Aadat Abat Abcb11 Acaa1b Acaca Acadm Acly Acsl4 Acsl5 Acss2 Acta2 Adh1c Adora3 Afg3l2 Auh Agxt2 Ak2 Akr1c14 Akr1d1 Akt2 Alad Alb Aldh3a2 Ankrd46 Apcs
Apoa1 Apoa2 Arf4 Asxl1 Atp5f1a Atp5f1c Atp5mc1 Atp5mf Atp5po Banf1 Bcap31 Bkgd Bri3 Btf3 C1qbp C2 C3 C4bpa C4bpb Calm2 Capn15 Ccs Cdip1 Cdk9 Cdv3l1
Cebpa Cept1 Cfap20 Chdh Churc1 Clta Cltc Cnn3 Col4a1 Comt Copa Copb2 Cops9 Cp Cpt1a Creld2 Crot Cycs Cyp1a2 Cyp2c11 Cyp2c22 Cyp51 Cyp7a1 Dapk1 Dazap1
Ddx1 Decr1 Dgat2 Dlat Uox Dstn Dusp2 Dynll1 Ebpl Echdc1 Ehd1 Ehhadh Eif3h Elovl6 Erlin1 Esd F10 Faap24 Fabp1 Fads1 Fads2 Fasn Fetub Fmo1 Fmo5
Fth1 G0s2 G6pd Gamt Gcgr Gclc Gclm Gdi2 Gfm1 Glod5 Glyatl2 Grpel1 Gspt1 Gsta2 Gstt3 Gys2 Haao Hacl1 Hadh Hadhb Havcr1 Herpud1 Hibadh Hmga2 Hmgcr
Hmgn1 Hnrnpf Hnrnpk Hnrnpm Hrg Hsd17b2 Hspa5 Hspa8 Hspb8 Hspe1 Il6r Immt Inhbe Ipo7 Itih3 Itpa Jade1 Kcna2 Kdelr2 Khk Pnp Ldhal1 Lipc Lmf2 LOC120102456
LOC685548 Lsr Luc7l2 Mbl1 Mdh1 Mdh2 Me1 Mgat3 Mlycd Mmp2 Mpnd Mpst Mrfap1 Mrpl18 Mrpl30 Mrpl53 Mrps30 Mrps35 Msmo1 Mtarc1 Mtarc2 Mtss1 Ndel1 Ndufa10l1 Ndufa3
Ndufa5 Ndufb5 Ndufb7 Ndufv2 Nipsnap3a Nlgn2 Nme1 Nme2 Nptxr Nqo1 Nr1i2 Nsdhl Nupr1 Ola1 Olig1 Os9 P4hb Pah Papss1 Pbld1 Pcbp1 Pdk1 Pecr Pemt Perp
Pfkfb1 Phb2 Pklr Plin3 Plpp5 Pon2 Popdc2 Ppp2r5e Prdx1 Psma1 Psma2 Ptcd3 Ptpn21 Pyroxd2 Rab5if Ran Rbm39 Rdh7 Retsat RGD1561181 RGD1564906 RGD1565157 Rheb Rnase4 Rnasek
Rpl12 Rpl23 Rpl32 Rpl6 Rps19 Rps20 Rps3a Rps6 Rps8 Sc5d Scn4a Scp2 Sdhd Sds Sec11a Sec23b Sephs2 Serbp1 Serpind1 Slc22a1 Slc25a3 Slc27a2 Slc2a2 Slc2a5 Slc37a4
Slc38a3 Snrpel1 Spcs3 Srm Ssr2 St3gal6 Stard10 Stard7 Stbd1 Suclg1 Sult1a1 SULT1C1 Sult2a1 Tacr1 Tardbp Tbca Tcp1 Tfrc Timm8a1 Tmed2 Tmed9 Tmem97 Tnfrsf9 Tomm22 Tpt1
Tram1 Trappc13 Tspan12 Tubb4b Txnip Ufsp2 Ugdh Ugp2 UGT1A6 Ung Uqcrc2 Uqcrh Urah Uso1 Vdac3 Vegfa Vkorc1 Yipf5 Zfp36l2

Down-regulated or lower (306):
Abcc6, Abhd8, Abi1, Acaa2, Acadl, Acads, Acadvl, Acat1, Acox2, Acsl1, Acsl3, Acy1, Adi1, Adipor2, Adra2b, Adtrp, Agpat2, Agt, Ahcy, Aif1, Akap4, Akr1a1, Akr7a3, Aldh6a1, Amacr,
Ammecr1l, Anapc11, Ang, Anp32a, Aox1, Apoa5, Apoc1, Apoe, Asgr2, Asic3, Atp5mc2, Atp6ap2, Atp6v0b, Avpr1a, Azgp1, Baat, Babam2, Bach1, Bmal1, Bsg, C18h18orf32, C1qa, C1qc, C9, Ca3,
Carhsp1, Cavin3, Ccl6, Cd302, Cd74, Cdc50a, Cdh1, Cdo1, Ceacam9, Ces1c, CES5, Cfi, Chkb, Chst10, Cisd1, Clec4f, Clic2, Clp1, Clpx, Cmbl, Cmtr1, Cops4, Cpb2, Creg1, Csrp1,
Cth, Ctsf, Cxcl12, Cxcl9, Cyp2c6, Cyp2e1, Cyp2f4, Cyp3a18, Cyp4f6, Dcxr, Ddc, Depp1, Dexi, Dlc1, Dnajc3, Dnase1l3, Dpp4, Dpys, Dus1l, Echs1, Eef1b2, Eef2, Ei24, Eif5, Emc10,
Enpp2, Ephx1, Ephx2, Fabp7, Fam120a, Fbp1, Fbxo9, Fcgrt, Fcna, Fgb, Ftcd, Furin, G6pc1, Gc, Gda, Ghdc, Gjb1, Gnmt, Gpha2, Gstm1, Gstp1, Gucy1b2, H1f0, Hao2, Helz2,
Hp, HSD3B, Hsd3b7, Icam1, Idi1, Insig2, Isca2, Itih4, Itm2c, Ivd, Kat2b, Katnbl1, Kmt2b, Kynu, Lamp2, Lamtor1, Lamtor2, Lcat, Ldha, Litaf, LOC100125365, LOC100910973, LOC120101643, Lrp1, Lrpap1,
Lypla1, Lypla2, Macrod1, Mag, Map2k5, Marchf6, Mat1a, Mcee, Mcrip2, Mgmt, Mgst1, Mpc1, Mpp1, Mrpl15, Mrps23, Mrps33, Mrps5, Msrb1, Mst1, Mvk, Napa, Naxd, Naxe, Ndfip1, Ndufb8,
Nfatc4, Nfe2l2, Nit1, Nit2, Notch2, Nrep, Nt5e, Oas1k, Orm1, Osgin1, Ostf1, Pabir1, Papss2, Pccb, Pck1, Pdia3, Pdia4, Pdia5, Pfdn5, Pgap6, Pgls, Phlda3, Pigr, Pkdcc, Plbd2,
Plk2, Plpp3, Pmpca, Pmvk, Pnrc1, Pon1, Ppp1r3c, Prdx4, Prodh1, Prodh2, Prph, Psma5, Psmb3, Psme4, Pts, Pttg1ip, Pxmp2, Rab11a, Rab29, Rab38, Rarres2, Rbis, Rcl1, RGD1309362, Rida,
Rnaset2, Rpl10, Rpl10a, Rps10, Rps11, Rps15, Rps17, Rpsa, Rrp7a, RT1-Da, S100a16, Sdf2l1, Sdhb, Selenbp1, Selenof, Selenop, Selenow, Serpina11, Serpina3c, Serpina3m, Serpina3n, Serping1, Serpini2, Sert1, Shmt2,
Sigmar1, Slc19a2, Slc22a18, Slc22a7, Slc25a30, Slc34a2, Slc66a2, Slpi, Smim14, Snw1, Sod2, Sparc, Srd5a1, Srrm2, Srsf5, Stac3, Stat3, Stmn1, Stmp1, Sumo3, Swi5, Tbce, Tln2, Tm4sf4, Tmbim6,
Tmem14c, Tmem176a, Tmem205, Tmem223, Tmem256, Tmem50a, Tmt1a, Tprg1l, Tpsb2, Trnt1, Tsc22d1, Tsku, Tst, Ttn, Tyrobp, Ube2l6, Ubl4a, Ugt2b15, Uqcc2, Use1, Vamp4, Vps51, Vtn, Wbp1l, Wbp2,
Wfdc2, Yipf1, Ypel3, Zfand6, Zfp36l1, Znrf1

Set: Niacin-2625 mg/kg in Water-Rat-Liver-1d
